SRF KD HUMAN GSE22606 CREEDSID GENE 2323 DOWN
Homo sapiens, ChEA3 benchmark signatures

Content: genes that go down after a single transcription factor is knocked out, knocked down or overexpressed (GEO study)

Genes (272):
RNF150, PCDHB14, RWDD4, ZNF674-AS1, SRPRA, SLC44A3, SLC4A4, MPC2, HS6ST2, ZYG11A, MAGT1, ME1, ABHD5, CAB39L, TMEM140, GPNMB, EYA2, OASL, ARF5, USP3-AS1, TMOD1, DHRS13, OPTN, EEIG2, CCDC126,
BDH2, ABHD6, PLK2, ZNF32, SULT2B1, FAAH, CHD3, HMGCL, OIP5-AS1, SELENOP, HOMER1, NOTCH2NLA, TMEM38B, PEX11A, UPK3A, H2BC12L, TBCEL, IL13RA1, RSAD2, MFN1, ALOX15, CTH, PDCD4, BEX2, IRS2,
EP300-AS1, ULK3, CAMK2D, YOD1, SMIM30, CXCL10, LINC00161, AR, DEFB132, H2BC6, ADRB2, CRYM, LPP, PRNP, FRMPD1, DUSP28, IRAK1, ZNF615, AQP11, NDRG1, QSOX1, LNPK, RTN1, SGMS2, REPS2,
PPL, CERS6, COX16, H2AC17, NT5DC1, RWDD2B, TEKT4P2, LDAF1, GNAI1, SNX10, TYRP1, ELOVL6, JMJD7, SPRYD7, TRAM1L1, ENPP5, NKX3-1, TCEAL1, DUSP23, TMEM106B, ENOX1, TMEM41B, THNSL1, TAPBPL, VLDLR,
INPP4B, GGTLC3, ARL1, HEBP2, OPRK1, ASMTL, TLE6, H4C11, CTBP1-AS, RBM24, YAP1, SH3BGRL2, RETREG2, BANK1, CRYZ, SLC39A6, OGDHL, BRMS1L, SLC39A10, SVIP, DBT, GGT1, PAG1, SECISBP2L, CRYBG3,
PAM, CRISP3, PWP1, NCR3LG1, KLK2, PKHD1L1, EXTL2, BBS4, MNAT1, MAFB, APOD, SPRYD4, RIT1, MAPK6, EPHX4, PPM1H, ABCA12, ZNF613, RANBP6, ZNF322, IFIT2, LGALS8, FAM47E, H2BC12, TSPAN8,
GBP3, IDH1-AS1, STK39, ITGAV, TNFSF4, SLC1A1, NUCB2, ADD3, ERV3-2, NUDT2, NEDD4, CSPG5, COL4A5, AGPAT3, GLYATL2, CDS1, CXCR4, FAT1, VIPR1, SNHG16, BTBD10, TTR, ADIPOR1, SMIM10L2B, GTF3C2,
FGF7, ZBTB16, H2BC21, SEPHS2, SNX27, BET1, AZGP1, CYP2J2, SLC7A11, PFKFB2, EXOSC6, DIO1, ABLIM1, FOXJ3, MTLN, TMEM42, LDHD, PLAAT4, DNAJC3, TIPRL, PIK3R1, MOB1B, UTRN, TIPARP, IGSF5,
USP46-DT, SEMA3C, UGT2B17, LINC01213, APCDD1, BLNK, ITPRID2, TFAP2C, WASIR1, AQP3, EIF4EBP3, ZNF385B, NOS3, LYST, SAMD8, PTAR1, ANGPT2, SHROOM2, KAT2B, STIM1, SYT4, CERS4, FKBP11, ZNF680, GPR158,
DTWD2, PTGFR, OXCT1, GGTLC1, GBP2, ACBD5, SQOR, STYXL2, MAP2, B3GAT3, STYK1, PLA2G7, B3GALNT2, CUL4B, ALG9, DEGS1, PI4KA, BRAF, DDIT4L, SERPINI1, ZNF213, FIG4, UNC13B, RAB29, GUCY1A1,
RAB27A, DSEL, CD83, ABCG2, TLCD1, CGNL1, RHOU, ABHD2, SPECC1, PACRG, VAMP2, CPSF2, GPRASP2, CMTM4, PDGFRL, HSD17B8, SLC16A2, FLNB, SELENOM, SLC45A3, PKIB, CLMN
